Silenced gene: CDK11B
Species: Homo sapiens
Database: CM4AI KOLF21J CRISPRi Gene Perturbation Atlas, Harmonizome

Up-regulated genes (248):
ABCC11 ABHD5 ADAM8 ADAT3 ADGRL1 AGMO AKAP9 ALX1 ANO2 ARL6IP1 ARMS2 ARSH ART3 ASB15 ATAD2 ATXN7L1 BLNK BOLA3 BTNL9 C10orf90 C11orf97 C1orf105 C1orf116 CCDC38 CCDC51
CCN6 CCNB3 CCR7 CD19 CDH5 CENPH CHCT1 CHIT1 CLEC2L CLEC4C CLEC4D CLIC5 CMPK2 COX7A1 CRIM1 CTXND2 CXCL1 CXCL2 CXorf58 CYP1A1 CYP2C19 DCUN1D2 DDTL DEFB135 DERPC
DGCR6 DGUOK DHH DHRS2 DHRS9 DMRTB1 DND1 DUSP29 DYNAP EFNB1 ELN ESX1 EYA4 F11 FAM110D FAM151A FAM9C FBXO21 FCER1G FGF21 GBE1 GCSAM GFRA2 GFUS GJB5
GLIPR1L2 GNA15 GNG8 GOLGA6L7 GOLGA8T GPAT3 GPR183 GPR83 GREP1 GRIN1 GSK3A GTF2IRD2B GUCY2F HAUS7 HBG2 HCRTR2 HELZ HSPA12A ICE1 IFIT1 IFITM3 IFT70B ILKAP INSL3 INSL4
INTS1 ITGAL KCNG4 KCNH1 KHK KLF4 KLHL31 KRIT1 LCNL1 LEAP2 LMAN1 LMTK3 LOC730098 LPO LRRC28 LRRC46 LY96 MAEA MAP1LC3C MAPK15 MAPK7 MB21D2 MFF MIIP MMP3
MPP4 MSX1 MYH15 NDC1 NEUROD2 NFIX NFKBID NKX6-2 NMUR2 NOTO NPPA NSUN3 NUTM2A OPRK1 OR2A7 OR2AT4 OR4D9 OR52A5 OTOF PACRGL PARP10 PCDHA8 PCDHGA4 PCNP PCP4
PCP4L1 PDE1B PELI3 PFKFB1 PHF14 PHF24 PIBF1 PIH1D2 PIK3C2G PITPNM3 PLET1 PLPP4 PLPP7 PNLDC1 PNMA5 PNMA8C POLD1 POLR1F POM121L2 POPDC2 PPBP PRB1 PRM2 PRR18 PRRT4
PTGER4 PTP4A1 PVR RAPSN RBM8A RDH16 REM2 REN RHOC RIMBP3C ROBO3 RPL28 RPRD2 RRN3 RUNDC3A SAA2 SAA4 SAMD7 SCIN SCN7A SEZ6L2 SH2D3A SH2D7 SIX2 SLC26A1
SLC30A7 SLC6A12 SLC6A18 SMIM47 SOWAHD SPATA22 SPMIP3 SPOCD1 SPX STOX1 STRIP1 SULT1C4 TAS2R40 TCP11L2 TMED1 TMEM101 TMEM132D TMEM176A TMEM192 TMEM63B TMEM86B TMOD4 TMPPE TMSB10 TNKS
TNMD TOPBP1 TRAK2 TRAPPC2 TSKS TSSK6 TUBB1 TUBB8 UBA7 UBE2C UBXN10 VIT WNT9B XCL1 ZG16 ZGLP1 ZNF256 ZNF302 ZNF324 ZNF436 ZNF521 ZNF556 ZNF569
